Gene set: CPC015 MCF7 6H-xylazine-10.0
Species: Homo sapiens
Database: Enrichr library LINCS L1000 Chem Pert
Set type: genes differentially expressed after treatment with a drug or compound
Resource: https://clue.io/

Up-regulated or higher (14):
- CCNC (cyclin C)
- INPP5B (inositol polyphosphate-5-phosphatase B)
- ZNF10 (zinc finger protein 10)
- BRD3OS (BRD3 opposite strand)
- IFNGR1 (interferon gamma receptor 1)
- HHLA1 (HHLA1 neighbor of OC90)
- IL17RC (interleukin 17 receptor C)
- ATP2A3 (ATPase sarcoplasmic/endoplasmic reticulum Ca2+ transporting 3)
- XK (X-linked Kx blood group antigen, Kell and VPS13A binding protein)
- HSPA1L (heat shock protein family A (Hsp70) member 1 like)
- CHML (CHM like Rab escort protein)
- NPY (neuropeptide Y)
- IFT81 (intraflagellar transport 81)
- KIAA0509

Down-regulated or lower (1):
PHGDH
